# Hydrazine-Sulfate

Organism: Homo sapiens
Source: Enrichr library LINCS L1000 Chem Pert Consensus Sigs
Set type: genes differentially expressed after treatment with a drug or compound
Resource: https://maayanlab.cloud/sigcom-lincs/#/Download

Up-regulated or higher (243):
NR2F2, THBD, SPARCL1, ENPP2, SAMHD1, GSTK1, TTI1, DCHS1, KIF20A, CAST, SYT1, MT1M, SCG2, LPCAT1, REEP1, RBM34, DLST, CEACAM1, DCX, EDNRB, TARP, C3, GFPT2, INPP4B, IL17RB,
GUCY1A1, RARRES2, CLDN8, MT1E, SLC1A3, CCNB1, SNAP25, MXRA5, F3, PRKAR2B, CKB, FOXA1, SMURF2, OLFML2A, FASN, PPARG, UBE2S, ASXL2, PCSK1, PRKCA, JUNB, WDTC1, AHNAK, NDUFA6, DYNLRB1,
LAMB1, DNAJC7, USP13, COL6A2, CHRDL1, PPBP, CX3CR1, NAMPT, RPL39L, MRTFB, CNOT4, NFAT5, KIAA0232, IRS2, TCAF1, HILPDA, CLU, GRIA2, MSMB, PAPSS2, GRB2, LPP, CCDC86, CPNE1, PLXDC1,
ID1, PCP4, SPON2, PCOLCE2, PNMA2, PTGDS, PDE2A, AKAP7, STMN2, FOXM1, SERPINB4, PLK1, ASAP2, TMEM176A, PTGER4, LOX, GNAS, PNKP, BIK, NELL2, P4HTM, SYT17, GAP43, MATN2, MAMLD1,
ARHGEF40, KRT19, COBL, PNMA8A, BACE2, EPB41L1, IGFBP2, TIMP3, CXCL12, SPATA2L, LDB2, GLUL, NOTCH2, PLCE1, INHBB, TRPS1, PPP2R3C, NDRG1, ATP6V0E2, TMEM158, HAS2, LPL, IGF1, GAL, OLFML2B,
PLSCR4, EMP1, CYB5R3, PRAME, CD93, CXCL8, NSG2, FEM1C, MT3, TENT5A, CNR1, CSK, S100P, CHN1, PHOX2B, CDHR5, ZC3HAV1, CANT1, PHACTR2, PTX3, DSC2, TIMP4, PTGER3, SERPING1, REPIN1,
EMP2, IGFBP4, CP, NHERF1, MED1, CYCS, MAFB, ADIPOR2, TENT4A, JMJD6, CEACAM7, MEOX2, LAMA4, CAPN6, SPINK5, ALDH1A3, PDZD2, KIF1A, FMO1, CHGB, APOLD1, TAX1BP3, UQCRFS1, CTNNA2, SORD,
PLP1, SCAND1, SERPINF1, XYLT1, GATA2, NDUFA3, COL15A1, PRPH, MAP7, MALL, MIA3, GATAD2A, NEFM, TMEM176B, OLFML3, PLAGL1, TFPI2, TRAPPC3, ARHGEF3, HSD11B2, FGF13, GPD1L, C1S, FERMT2, HSD17B11,
WASL, CD302, GPM6B, UGDH, HMGCS1, PTN, TFF1, NPY, HMBOX1, TGM2, DLD, PTEN, BPIFA1, PDP1, CH25H, FMO2, ANGPT1, TMEM255A, F13A1, AEBP1, SLC26A2, SV2C, PENK, TAC1, NCOA6,
MED13L, TNFAIP6, S100A10, ADRB2, COCH, TSPAN13, OLFM1, RHOBTB3, TGFB1I1, PODXL, MDK, PI3, HOXC6, STC1, TSC22D2, ANPEP, ASS1, TBL1X

Down-regulated or lower (246):
MZB1, FADS3, CCNB1IP1, VAT1, AKR1B10, HHEX, AKR1C1, SULT1C2, RRAGD, TIAM1, IFIT1, PGD, FBP1, HSPA6, SSBP2, NXN, C9, ITGA4, CD9, ALDH1A1, RBBP8, WDR47, IFI44, IFIT3, VNN1,
DACH1, ANXA4, IL1RN, GAS2, ZBED2, OLFM4, IVNS1ABP, PPIC, CD200, TUBA1A, ASAH1, CXCL9, CD52, PKP4, TNFAIP8, TRAM1, ATP6V1H, JCHAIN, MFSD12, CCNL2, KANK1, TIA1, CAPN3, PLBD1, MPP1,
PRG2, BHLHE41, GSDME, CRLF1, MNAT1, GALNT6, CXCL10, NEIL1, KAT2B, UCHL3, MYBL1, IFIH1, NUDT9, CASP10, OXTR, SCGB2A1, PLS3, CLC, MICB, TKT, GSAP, CXCL11, CHIT1, TP63, CRISP3,
ISG15, COL4A5, DNAJB4, TCEA1, GBP1, SCGB1D2, LY96, GSTP1, NEDD4, CCL5, PFN2, FBXW7, SATB1, ADAM9, IFI6, HBB, DMD, KRT23, TACSTD2, LYPD1, PPFIBP2, DRAM1, CAVIN1, ALOX5, TCEAL9,
ANXA1, COL7A1, CLCA2, TCL1A, TLR4, SLC39A8, OAT, GPNMB, PRNP, HNRNPL, DLX2, PSIP1, TCF7, SPEN, DNM1L, HOPX, TDRD7, HEXB, IFI16, PRG4, ADA2, COL16A1, GOLGA8A, S100A9, PERP,
LGALS4, PLA1A, DAPK1, KRT7, CEACAM8, F2R, SMARCA2, LDLRAP1, TXN, IFI44L, EXT1, COL5A1, NFE2, PRKCZ, TNFRSF25, RNASE3, MYH10, WNT5A, IGLL1, POU2AF1, CD40, YBX3, RRS1, AKR1C2, HMG20B,
LBH, MPO, CA2, AMIGO2, ZNF706, VDAC1, AGTPBP1, CHMP4A, GPX2, PIK3CD, QPCT, SLAMF7, ACKR3, ASH2L, SLAMF1, SLCO3A1, DEFA4, TM4SF1, ERAP2, CTSS, RIPK2, CDS2, MYO6, DENND2D, CIAO3,
GPRC5B, PRDX4, SDC4, CYP39A1, MMP7, DTX4, LSM5, PDZK1IP1, S100A8, LAMC2, TALDO1, IKZF1, BCL2A1, PCNA, MYB, ITPR3, HERC5, AKR1C3, SH3BGRL, ARMCX2, GRN, ANXA3, RPS4Y1, S100A12, CD22,
TMEM45A, DKK3, HBD, HMGN5, CNKSR1, SCPEP1, LTA4H, CRP, PLPP2, SLC22A1, WLS, PANK2, AMPD1, TPD52, FZD6, SERPINE2, INSIG2, DIPK1A, PLD3, KIAA0753, DDX21, FCGR3B, NFE2L3, ST6GALNAC2, REEP5,
CD55, NPC2, MMP8, HPS5, SIRPA, GSTM3, HLA-DQA1, KAZN, MORC4, CTSG, COMMD3, SELL, CTNNAL1, HTRA1, CHST15, OPTN, CSF3R, DDHD2, TSPAN8, NPRL2, LYZ
